# PGAM1

Organism: Homo sapiens
Source: CM4AI KOLF21J CRISPRi Gene Perturbation Atlas, Harmonizome

Up-regulated genes (252):
CHRNG, ZAP70, DUSP29, GGT1, AMFR, CLCNKB, MYO1A, PTER, SLC6A13, ADRA1B, PSG11, FRG2C, COQ8B, FLACC1, CNOT6L, POSTN, PMCH, SLC9A2, SPRN, GRIN1, DAPK1, CDK5R2, ELAVL4, FGF4, GOLGA6D,
GPC6, TSPAN8, TXLNB, LY96, HEATR9, SRD5A2, GTF2A1L, CD180, KCNJ16, CX3CL1, KCNK5, MAPRE3, SFTPA1, DYTN, PGA5, TUB, LY6H, PCDHB6, OTOS, SAMD15, DKK1, AGTR1, RCSD1, DIO1, LPA,
MYOM3, MAP9, ITPRID1, CRYBB3, DAPK3, GC, KCNE2, PSCA, LILRA6, NEXMIF, KCNJ1, VMO1, FAR1, C1QTNF12, EPPIN, FAM177B, TBC1D28, CBY2, AGK, BCO1, CISH, CNOT10, SLC17A6, OR56B1, ADTRP,
ROPN1B, UTS2R, HAUS5, IRX5, MRPS6, APOL3, LAMP3, CXCL16, PADI1, P2RX6, SPOCK2, KLHL38, ZP4, CNOT12, TMEM247, ZNF556, BHLHE22, RAD9B, ZNF568, CAMK2A, CFAP20, TRIM55, COX6A2, BSND, WDR72,
ALPG, HTR4, UTS2B, SHKBP1, RSPO3, ANKS4B, BCL2L15, C6orf15, LHFPL2, ADH6, CLEC2B, SUPT20HL2, OTOF, C1orf53, FABP9, SAA4, ATOH8, SCN11A, PSG8, CLDN14, DCAF4, CPLX3, AGBL4, GLOD5, OR52E4,
RHOJ, CERS3, CYP4V2, ALDH3A1, C9orf152, LRCOL1, PDE1B, SLC49A3, ANKRD2, GPR55, IFNL4, OR52N2, PSKH2, GPR158, PACRGL, WNT5B, SCGN, LARP4B, SLC38A3, RGPD4, SERPINC1, OTOP2, SP5, TRUB2, MX2,
DOCK6, GNG13, NRN1, CD99, MORC1, BTC, SELENBP1, CLCA1, PLA2G2C, GON7, TRIM15, XKR3, SLC6A2, HSBP1, GCSAM, CYSLTR1, CABP4, HORMAD1, DCT, ST6GALNAC2, PNMA5, ALDOB, ABCB11, GFI1B, TCIRG1,
CCDC27, DYNLT2B, JKAMP, FSTL3, CELF3, SEPTIN12, AGXT2, SSTR3, GPHB5, FAIM2, MCOLN1, MKRN2, RAB7A, PHACTR2, CFAP74, RSPO1, MRPL53, HLA-DRA, TSPAN32, OPALIN, TPBGL, MOB1B, TMEM8B, POM121L2, EPX,
PLA2G4E, WFDC11, SLC6A12, CARD18, OTOA, PADI4, B3GNT6, MTIF3, MUC22, TACSTD2, DTHD1, MAP1S, IRF2BP2, PNMA6F, PRDM7, PLCB2, HLA-DRB5, GCKR, CLEC4G, RPEL1, DIS3L2, PRDM12, NCKAP5L, MYL4, ENO2,
ADGRA1, VWA3A, SAXO3, KLLN, C10orf90, MLN, LY6L, POU4F3, EXOC1L, NPPB, MYOCOS, CFLAR, KLHL34, ABCA13, PTGS1, PAQR3, OR7D2, LRRC24, UBR5, FAM90A1, CRYAA, SLN, PLGLB2, KNG1, PAQR7,
CD68, BIRC3
